# CPC006 AGS 6H-pik-90-10.0

Organism: Homo sapiens
Source: Enrichr library LINCS L1000 Chem Pert
Set type: genes differentially expressed after treatment with a drug or compound
Resource: https://clue.io/

Up-regulated or higher (77):
- ACAA2 (acetyl-CoA acyltransferase 2)
- AGPAT2 (1-acylglycerol-3-phosphate O-acyltransferase 2)
- AIF1 (allograft inflammatory factor 1)
- ANGPT2 (angiopoietin 2)
- ANK1 (ankyrin 1)
- ARID4B (AT-rich interaction domain 4B)
- BCAR3 (BCAR3 adaptor protein, NSP family member)
- BCL2 (BCL2 apoptosis regulator)
- BTF3P11 (basic transcription factor 3 pseudogene 11)
- CAPN10 (calpain 10)
- CCNC (cyclin C)
- CEP68 (centrosomal protein 68)
- CLU (clusterin)
- CYP4A11 (cytochrome P450 family 4 subfamily A member 11)
- DBI (diazepam binding inhibitor, acyl-CoA binding protein)
- EAF2 (ELL associated factor 2)
- ENSA (endosulfine alpha)
- ENTREP3 (endosomal transmembrane epsin interactor 3)
- ERBB3 (erb-b2 receptor tyrosine kinase 3)
- FASTKD5 (FASTK mitochondrial RNA regulator 5)
- FUBP1 (far upstream element binding protein 1)
- GRIK1 (glutamate ionotropic receptor kainate type subunit 1)
- GUF1 (GTP binding elongation factor GUF1)
- H2BC8 (H2B clustered histone 8)
- HIGD2A (HIG1 hypoxia inducible domain family member 2A)
- HIP1R (huntingtin interacting protein 1 related)
- HTR5A (5-hydroxytryptamine receptor 5A)
- IDE (insulin degrading enzyme)
- IDUA (alpha-L-iduronidase)
- IL5RA (interleukin 5 receptor subunit alpha)
- IPO9 (importin 9)
- ITCH (itchy E3 ubiquitin protein ligase)
- JAG2 (jagged canonical Notch ligand 2)
- KCNMA1 (potassium calcium-activated channel subfamily M alpha 1)
- MAP2K2 (mitogen-activated protein kinase kinase 2)
- MEIS3P1 (Meis homeobox 3 pseudogene 1)
- MIA2 (MIA SH3 domain ER export factor 2)
- MLEC (malectin)
- MLN (motilin)
- NBR1 (NBR1 autophagy cargo receptor)
- NCR3 (natural cytotoxicity triggering receptor 3)
- NDUFAF7 (NADH:ubiquinone oxidoreductase complex assembly factor 7)
- NPEPL1 (aminopeptidase like 1)
- NPHP4 (nephrocystin 4)
- NR4A2 (nuclear receptor subfamily 4 group A member 2)
- PBX1 (PBX homeobox 1)
- PDE4DIP (phosphodiesterase 4D interacting protein)
- PGAM1 (phosphoglycerate mutase 1)
- PHKA1 (phosphorylase kinase regulatory subunit alpha 1)
- PKP3 (plakophilin 3)
- PMEPA1 (prostate transmembrane protein, androgen induced 1)
- POU4F2 (POU class 4 homeobox 2)
- PRDM4 (PR/SET domain 4)
- PRR14 (proline rich 14)
- PTMA (prothymosin alpha)
- RAB3GAP2 (RAB3 GTPase activating non-catalytic protein subunit 2)
- REEP4 (receptor accessory protein 4)
- RELB (RELB proto-oncogene, NF-kB subunit)
- RPAIN (RPA interacting protein)
- RPS6KB1 (ribosomal protein S6 kinase B1)
- RTN3 (reticulon 3)
- SYDE1 (synapse defective Rho GTPase activating protein 1)
- SYNRG (synergin gamma)
- TBC1D1 (TBC1 domain family member 1)
- TCP11L1 (t-complex 11 like 1)
- TJAP1 (tight junction associated protein 1)
- TRAPPC3 (trafficking protein particle complex subunit 3)
- TRIO (trio Rho guanine nucleotide exchange factor)
- UBR5 (ubiquitin protein ligase E3 component n-recognin 5)
- UBR7 (ubiquitin protein ligase E3 component n-recognin 7)
- ULK2 (unc-51 like autophagy activating kinase 2)
- USP15 (ubiquitin specific peptidase 15)
- WNT7A (Wnt family member 7A)
- WSB2 (WD repeat and SOCS box containing 2)
- ZNF821 (zinc finger protein 821)
- ZNF83 (zinc finger protein 83)
- ZRSR2 (zinc finger CCCH-type, RNA binding motif and serine/arginine rich 2)

Down-regulated or lower (63):
ABHD2, ADCY2, ADGRB3, AHNAK, AMT, AMZ2, ANKEF1, ANXA5, AQP1, ARF1, ARHGAP35, ATG2B, BATF, BAZ2A, BZW1, CA12, CETP, CHI3L1, CHMP6, CLTB, CNNM1, COASY, COBLL1, CR2, CRYZL1,
CTF1, DEPDC5, DSG2, EED, EIF4E2, EP400, ERVMER34-1, EXOSC5, FAM13A, FASTKD1, FKBP4, GGA2, GGTLC2, GNAI2, GZMB, HADHA, HEMK1, HOXA10, HTRA1, ICAM3, IFNA2, IGFBP1, IGFBP2, LOC644450, LPGAT1,
LTBP4, MTHFD2, NCK2, NIPSNAP2, NOP14-AS1, REX1BD, TAF7L, TBPL1, TNIP1, VPS72, ZMIZ1, ZXDB, ZXDC
